RPS6KA3 knockdown 96h A375
Homo sapiens, Enrichr library L1000 Kinase and GPCR Perturbations

Set type: genes differentially expressed after knockdown, knockout, mutation or overexpression of the named gene
Resource: https://clue.io/

Up-regulated or higher (300):
ACSBG2, ACTR2, AKAP11, ALDH1A3, ANGPTL3, ANKS1A, AOC4P, AP2S1, APIP, ARFIP2, ARHGEF10, ARMCX5, ASIC3, ASXL1, ATP2B2, ATP6V0A2, ATP8A2, AURKC, AXIN1, B3GNT2, BAIAP2L2, BICRA, BIRC2, BMP8A, BMP8B,
BRD1, BRD3, BTBD2, BTN2A2, BTRC, C11orf68, CBX6, CCDC106, CCDC7, CCDC92, CCNT2, CCT6B, CD1B, CD209, CDC14B, CDC40, CEBPA, CFHR4, CHML, CHMP2B, CHRNA6, CLEC16A, CLPTM1, COA1, COBL,
COMMD4, COQ8B, CORO7, CREBZF, CRYGD, CSTF2T, CTAGE1, CTDP1, CYP4A22, CYRIA, DAZAP2, DCLRE1C, DDX42, DLX4, DLX6, DMWD, DNAAF2, DRC9, DRD4, E2F2, EEF1A1, EGFR, EMC1, EML3, EN2,
ERCC4, FASTKD2, FEM1B, FGF16, FGF21, FGFR4, FKBP3, FNTB, FOXD2, FRAS1, FSHR, FSTL4, FTO, FZD6, GCC1, GFUS, GIN1, GLRA1, GNB5, GOLGB1, GPX4, GRB10, GRID2, GTPBP1, H2AC4,
HADHA, HCFC2, HEATR3, HPSE2, HS3ST3B1, HSF2, IFT88, IL12A, IL2RA, IP6K1, IRF3, ITGAV, KCNQ3, KIN, KLHL24, KLHL27, KLHL36, KLKB1, KRTAP5-9, LANCL1, LATS1, LBX1, LDB3, LDHC, LDLR,
LETMD1, LGALS14, LIG1, LOC100131825, LOC100505960, LOC100506469, LOC100507424, LRRC75B, LTA4H, LUZP4, MAMLD1, MANBA, MAP2K5, MAP3K4, MAPK4, MARK4, MCF2L2, MED6, MKKS, MON2, MPG, MRTFA, MYB, MYF6, MYO7A,
MYOZ3, N4BP2L2-IT2, NDUFB1, NELFA, NEMF, NIPAL2, NMRK2, NOAZFP, NOX3, NPAT, NSUN3, NSUN5P2, NYX, OCLM, OGA, OR12D2, OR2F2, ORC2, PAK1, PARN, PCDHGC3, PCF11, PDCD1LG2, PDCD6, PDGFA,
PDHX, PHF3, PHTF2, PICALM, PIK3R4, PILRB, POGZ, POLR1HASP, PPIA, PPP1R8, PPP4R3A, PPY2P, PRKAA1, PRKACG, PRPF38B, PRY, PSMA5, PSORS1C1, PTPN6, PUM1, PYCR1, PYGL, RAB14, RANBP17, RAP1GDS1,
RARA, RBM19, RC3H2, RGS14, RHOQ, RIOK3, RLBP1, RMND1, RNF146, RNGTT, RPGR, RPL23A, RPL27, RPL3, RPL36, RPL41, RPL5, RPL7, RPLP1, RPS12, RPS15, RPS16, RPS18, RPS19, RPS2,
RPS2P45, RPS3A, RPS6KA5, RRAS, RTF2, SAMM50, SBNO1, SCN8A, SDHB, SEC61A2, SENP5, SH3TC1, SHOX, SIPA1L3, SLC17A5, SLC18A3, SLC25A17, SLC25A36, SLC29A2, SMARCA2, SMARCE1, SMIM8, SMS, SNORA21, SNX1,
SNX19, SNX29P2, SPTAN1, SREBF2, SRSF5, SS18L2, ST3GAL5, STAM2, SYMPK, TAS2R3, TBX2, TCFL5, TEX10, TFB1M, TFIP11, TNKS, TP53, TPM3, TRIM33, TRIO, TSPAN2, TST, TTC12, TUBA1B, TUBB4A,
TXLNGY, TXNRD3, USP20, USP29, USPL1, VIPAS39, WDR73, XCR1, XPA, XPNPEP1, XRCC5, XYLB, YLPM1, YY1, ZBED4, ZBTB32, ZNF143, ZNF3, ZNF507, ZNF518A, ZNF7, ZNF710, ZNF764, ZSCAN31, ZXDB

Down-regulated or lower (300):
AAK1, ACADVL, ACE, ADGRB1, ADI1, ADTRP, AMELY, ANO2, ANP32CP, AQP6, ARHGEF15, ASMT, ATXN7L1, AVPR1A, AVPR2, BFSP2, BMP7, BORCS8, BTC, CABP1, CACNG5, CAMKV, CCDC134, CCDC177, CCL27,
CDKL5, CENPS, CER1, CFAP74, CHRNA4, CHRNG, CKMT2, CLSPN, CNGB1, CNTFR, CNTN6, COL4A1, COL4A6, COTL1, CPNE6, CPS1-IT1, CPTP, CRCP, CRHR2, CRYGC, CSF1, CYP11B1, CYP2U1, DERL2, DKFZP434A062,
DLGAP1, DNAJC28, DNAJC4, DNMT1, DRD3, DRICH1, DSCC1, DSTNP2, E2F8, EFNA2, EHMT1, EMILIN2, EMX1, ERC2-IT1, ETV3, EXT1, FAM186A, FAM3A, FAM66D, FBXL18, FBXW10B, FBXW7, FCN2, FGF23, FLJ11292,
FOXE3, FOXP3, GDAP1L1, GFER, GJA8, GLP1R, GLT8D1, GNAS, GNAT1, GNAT2, GNB3, GNG11, GPC1, GPKOW, GPLD1, GPR107, GPR137B, GPR162, GPR75, GRIK4, GRK2, GRM5, GTF3C1, GUCA2B, H2BC15,
H3C12, H4C1, HABP4, HAPLN1, HAUS7, HDAC4, HGFAC, HLA-DQA1, HMOX2, HSPB3, HUS1, IAPP, IBA57, IFNA8, IGHA1, IL25, IL5RA, ILKAP, INCENP, INS, IQCC, IQSEC3, ITGB5, KCNC4, KCND1,
KCNH1, KCNJ5, KCNK13, KCNK5, KCNQ4, KCTD15, KIR2DL1, KIR3DL1, KISS1, KLF11, KLHL4, KLK15, KRT37, KRT83, KRT84, KXD1, LAMA4, LGI1, LILRP2, LINC03124, LMAN2, LOC157627, LOC220077, LSM5, MAFK,
MAN1A2, MAPRE3, MARK3, MATN1, MC1R, MIP, MKRN3, MLEC, MPZL2, MRM1, MSI1, MTNR1B, MYH13, MYO1F, NAT1, NBEAL2, NCKIPSD, NDC1, NEBL, NEUROG2, NHLH2, NPTX2, NPY6RP, NR2F6, OBP2A,
OCM2, OMP, OR10C1, OR1F1, OR7A17, OR7E47P, OSBPL10, P2RX2, PACS1, PAPPA2, PBOV1, PCDH7, PCDH8, PCDHA9, PCSK7, PDGFB, PDX1, PFKFB4, PHB2, PICK1, PIN1P1, PKP4, PLA2G2F, PLAAT2, PLEKHA5,
PLEKHG3, PLIN2, POFUT2, POU2F3, PPFIA2, PPP2R2B, PPP2R5A, PPP5C, PQBP1, PRAMEF10, PRPF4, PRR34, PRSS16, PTGDR2, PTPRA, PVT1, RAB2A, RAB36, RAD17, RAPGEF1, RARG, RBBP9, RBPJL, RECK, RGS11,
RHO, RIC3, RIMS2, RPS20, RPS25, RPS6KA6, RTEL1, RUNX1, RUNX2, S100A13, SCNN1A, SCNN1D, SHH, SLC1A7, SLC22A17, SLC25A22, SLC52A1, SLC5A4, SLC6A7, SLC8A2, SNHG20, SOX3, SSTR1, STX1A, SUMO1,
SUPV3L1, SUZ12, SYN2, SYNC, TACR3, TAL1, TAPT1, TARS2, TBC1D22B, TBX1, TCP10L, TEDAR, TELO2, TESK1, TFR2, TGFB1, THRB, TMEM156, TMEM8B, TOPBP1, TOR1A, TP73, TRBV10-2, TRIB3, TRIM45,
TRIM48, TRPC2, TTC22, TWF2, UBASH3A, UBIAD1, UGP2, USP27X, VAMP5, VCPIP1, VGF, VPS45, WDR7, WNT8B, YES1, YIF1B, ZFP36, ZFR2, ZNF132, ZNF205-AS1, ZNF41, ZNF415, ZNF440, ZNF623, ZNF771
